Organism: Homo sapiens
Source: BioGRID ORCS
Library: Brunello (human) (CRISPRn, knockout, Cas9)
Format: Pool, positive and negative selection
Genes scored: 19114
Analysis: MaGeCK
Hit criterion: Score.2 (p-Value) < 0.05 OR Score.4 (p-Value) < 0.05
Study: Chen H (2022), PMID 35439318

Hits (2429):
MAU2, NIPBL, SMC1A, PRIM1, STAT2, ALDOA, MED12, GINS4, NF2, IFNAR2, SNRPD1, HUWE1, CDK1, RPLP0, RPL6, SNRNP200, ELOB, RPL19, TICRR, EP300, RPS18, CGN, TIPARP, RPL5, PFDN2,
EIF3CL, RPL8, RPS11, CCT2, KMT2C, MED6, SMC3, RPS16, RPL23, SPDYE6, EIF4A3, MED29, EEF1G, POLR2L, ANAPC11, RAD21, ATXN2L, RPL37, PPP2R2A, PHAX, MED4, IL1R1, SNRPF, EIF3I, RPA3,
EIF4G1, MCM2, EMG1, URI1, SACM1L, PAFAH1B1, RPS25, ZC3H18, MED15, SRSF7, IFNAR1, RPS19, CDC16, EOMES, SGF29, RBM8A, RPL24, ADAMTSL4, SNRPG, EIF3D, EIF1AX, PUM1, MEPCE, RPL35, FAU,
EIF2B3, LEMD2, PUF60, RPL23A, SF3B4, MFAP4, U2AF1, NOP2, RPS26, PRPF3, ANAPC2, ZNF165, MARS1, USF3, ECD, RPL7A, RPSA, RPL11, AHR, ATP6V1A, POLR2G, MYD88, IGBP1, MED8, IARS2,
FBL, EIF6, GPATCH4, DNA2, RANGAP1, RPL31, NMD3, RPL17, XAB2, ECPAS, PMF1-BGLAP, PRPF8, POLR2J3, ANAPC1, KALRN, SNRNP25, EIF3E, TAF6, DDX54, USP17L19, NRBP1, RPS20, MED27, ABCF1, HARS1,
SMN1, BAK1, EIF3H, MAK16, UBE2I, EFTUD2, MED30, EIF3M, CSE1L, CNOT11, EIF3C, GLE1, GINS3, CCT7, NBPF9, ATP5IF1, CFAP298, EIF2B4, EIF3L, VARS1, TANGO6, PSMC2, SNRPD3, RPL26, MED11,
USP17L27, MRPS18A, EIF3B, RPL17-C18orf32, MED19, PSMA7, POLR2K, RIPK2, TMEM11, LSM2, TIMELESS, PSMD14, POLR2F, AMOTL2, RRM2, TYK2, TIPIN, TCP1, HAUS8, GOLGA8K, RPL35A, PKHD1, KIF11, MYC, RPL27,
NFKBIZ, DDX23, POLD3, PES1, PPP2R1A, PCNA, PRKG2, RPL15, EIF2S3, PRUNE1, PDRG1, RPS13, POLR2B, POLR2I, NUP214, TMPRSS7, PSMA5, S1PR3, CCT8, ISY1, SYMPK, B4GALT4, CARS1, SLU7, JAK1,
OR2B3, MED7, TUBA1B, FARSB, DGCR8, SMG9, RPL36AL, WDR70, DNTTIP2, FMO2, KCNN1, H3C14, PRIM2, IRF9, MRPL44, LCMT1, DDX20, RPL34, RPS5, GDAP1, ETS1, RPL36, UBA2, GMNN, NFKBIA,
LUC7L3, SLC33A1, CYRIB, BEND3, TMEM210, SF3B5, SFTA2, HSPE1, EIF4A1, NUTF2, RPS8, ANAPC4, RPS6, ARRDC1, DCTN2, DMP1, MED14, KCP, ZNF367, MPDU1, FCGR1A, CDC73, COPZ1, SCD, TRAPPC11,
BOLA1, SLC35G6, LARS1, TIMP2, RACGAP1, KRT18, NACA, METTL2B, PRR23E, MGLL, ISY1-RAB43, C10orf67, MED10, HECTD3, THEM4, RPL9, ATG10, ORC1, PRPF40B, GOLGA6D, SLC41A3, RPA1, GOLGA2, DOT1L, CAPN2,
PTPN12, EIF5, KCNK5, ANKUB1, NBPF14, RPL18A, NOL7, STX19, GARS1, BNIPL, SNRNP70, RSL24D1, RNGTT, TRRAP, PTEN, CTCF, MED18, CDC27, CTNNA1, RPL30, NPIPA2, CENPT, ZNF236, PGD, CYREN,
COPA, SAE1, SMNDC1, SHE, RPL27A, PRMT5, CDC45, NTRK1, CLN3, RUVBL1, PLK1, RNF113A, ATP2A2, DEF6, CD96, SEC61A1, POLR3K, CUL7, RPL7, NUP88, BANF1, ZBTB11, ANKRD10, CHEK1, GOLGA6L1,
PRPF19, CKAP5, MED21, SPATA31E1, SRRM1, MRGBP, SASH1, EIF3G, KANSL3, GOLIM4, ZNF510, GTPBP4, RPS2, FAM162A, OR5K1, EAF1, VCP, CMTR1, VIRMA, EPHA6, CFAP92, PPAN, MANEA, RSRC1, SCFD1,
RPL32, NXF1, ZBTB39, NR2F1, RBMX, SLC7A6OS, HAPSTR1, PUS7, RPS14, PDS5A, FGFR1OP2, CHAF1A, ZBED2, TSR2, ANKRD20A3P, MDN1, WNK1, TBC1D3D, PAGR1, YJU2, YARS1, CCNA2, PBRM1, EIF2S2, TOMM40,
NIBAN3, MNT, AKAP19, NCBP1, SLC2A8, POLE, PTGES3, XPO1, TSR1, AAMP, PHB1, ROBO2, UQCRB, KATNIP, H2BC21, PPHLN1, WDR33, CCDC54, RPS3A, ZNF207, PPIAL4C, FTH1, CUL3, FCGR1BP, RASA4,
UBE2Q1, PRXL2B, STEAP4, TMEM183BP, ALG1L2, NPIPB6, TUT1, TPX2, TSC2, ZC2HC1A, XPO5, RPS4X, WDR82, COL8A2, NIPAL2, PAF1, PSMD7, CLDND1, EIF2S1, TAOK1, OTOL1, GALNT13-AS1, DXO, POLR2C, CDC42BPG,
ATF1, RBP3, UBA52, CDCA8, GPX1, AQR, PPAT, TUBB, HNRNPH1, CCND1, LSG1, TM6SF2, TMC2, DMRTB1, ABTB1, CD1D, TTC1, LSM6, PLA2G2A, CBLC, CCT4, CD83, DHX9, SPDYE2, KIF18A,
DPPA2, GTF2E2, YJU2B, RFC1, NUF2, POLR2E, C3orf22, TRAPPC1, EIF4E, PIM1, TAF7, PRELID1, RFC3, IL12RB1, PTAR1, KANSL1, TARS2, CDT1, SF3B3, RPLP2, ZNF662, ANKRD20A4P, EXOSC9, GJD3, PRADC1,
OR10P1, RIOK1, SPRR2G, FASLG, ZNF736, SUPT20H, DTL, DONSON, RPAP1, MTBP, RUVBL2, H2AC20, UTP18, SNRPE, UTP4, ATP6V0C, BTNL2, SNRPD2, CFAP100, LSM7, POLR3GL, CDC123, NABP1, PLD1, OTUD7B,
CHRNA9, RD3, FAHD2A, SUPT16H, CENPN, TGM7, NFYC, CAB39, MYCBP, PDE4DIP, ERF, DYRK2, TMEM91, EIF4B, CENPK, DPH3, ABI3BP, MYO9B, CDC7, KARS1, TSC22D2, SDHD, EEF1B2, ZSCAN10, CLINT1,
HMGA1, NOB1, CDC5L, NEDD1, ARHGAP30, ARHGAP45, NAT10, RPS15A, PLPP3, ARL6, PNRC2, CYP3A5, TMEM115, SRGAP2B, MINDY1, BPTF, RRM1, OVOL3, GSTM2, DEDD2, TRPS1, SMG5, MED31, DCBLD2, FAM25C,
TOPBP1, ZSCAN31, FAM50A, RBM17, TAF6L, INTS3, TACR3, SNRNP27, ARL17A, MAVS, STRN3, POLD2, MED14OS, OR4F3, GTF2B, BUD31, TFRC, CNTNAP3B, SNRPA1, MMP17, RACK1, KRI1, MDFI, CILK1, SUPT6H,
GYG1, C19orf84, PABPN1, TCEAL4, WBP11, HLA-DQB2, TNPO3, ZNF467, PPOX, SLFNL1, CUX1, TBC1D3B, TADA1, PEX5, SLFN5, OR6N1, IZUMO4, COIL, PRTFDC1, H4C14, EXOSC4, H2AC12, SLC25A44, RPS17, GINS2,
HNRNPC, IKZF4, EFHD2, EIF5B, SIN3A, SYNJ1, CIB3, APOBEC2, RPS29, SSU72, TMEM69, MYL2, ANAPC10, H2BC10, STS, TRMT112, DUSP29, PLA2G4D, GPR156, MCMBP, DOC2A, KIAA1217, BOC, RRAS2, MED9,
SLC29A1, ALG1, PRPF31, SMU1, ALDH1A1, NOP14, RBM42, ANKRD34B, CDRT15P3, NXPE3, EIF3A, RPL10, TADA2B, TAF1C, COG7, DEXI, RABGGTB, CENATAC, NKTR, TNFRSF21, LINC02868, ALCAM, UTP11, GABRR3, ELOC,
CT47A5, TMEM268, JPT2, PRR22, ULK4, AGBL3, PSMB4, PSMD5, RPS21, SS18L2, COL3A1, ATP6V0A4, TAOK2, TOMM20, SLC7A5, THEM5, ZNF506, GCM1, LSM12, DNAJC17, RMP64, SCAP, TUFM, GNAS, GPN1,
EIF2B5, KRTAP20-2, RRN3, SMG8, DNM2, ASPN, MIEF2, SLC35E4, AOC1, PCBP1, ALDH3B1, HSPA1A, CALCOCO1, SPMIP9, ZFC3H1, PRPF38A, MAPKAPK5, IPO13, PLPPR1, IRX3, DHX15, HLA-DOA, POLR3B, TLCD3B, DPP4,
CLSPN, LUC7L2, POLR1D, GABRB2, CCDC18, KEAP1, LSM5, GPR34, SNRPC, ECSCR, SERPINB7, NR1I2, TET1, LPCAT4, H2BC26, NUP160, CTNNB1, GIPC1, RNASE1, TRIB2, RPS28, RPL29, KIFC1, RAP2B, DPH2,
UGT2A3, GBF1, PPP1R11, ANXA9, MRPL16, VHL, RNPC3, VANGL1, USPL1, MEIS3, TAF4, EEF1A2, CPOX, SMN2, ULBP1, SMC4, POM121C, BET1, FCN3, LRRC8D, ZNF484, ORAI2, POLE2, RAN, ZNHIT6,
RHAG, HNRNPA3, SPAG16, GBP3, ZNF763, CCDC86, KLHL14, LRRC71, PSMC4, NOL10, SRSF10, C1orf54, ZSCAN9, RFC2, RPS23, DGKK, PEAR1, SP100, ARMC12, GPR37, TAF12, CCNB1, ZCCHC9, COP1, DMAP1,
GADD45GIP1, DIO1, HLTF, ATP6V1C1, BRMS1, SMC2, RPP21, MED17, PCDH12, IMP3, EIF1B, TENT5D, CNOT4, PLPBP, ZDHHC16, TNFRSF10B, ANKRD20A1, SYNJ2, UNC5C, ATP10A, SEMA3G, CRCT1, PAXBP1, USP21, POMT1,
LINC02210-CRHR1, MAJIN, PRPSAP1, ATP2C1, HNRNPH2, PARM1, POLR1G, FLNC, ADCY6, H2AC6, PFDN5, NBPF20, SLC38A1, SLC15A2, SLC30A2, SRRT, C17orf58, PPP1R1C, MAZ, OR51F2, CCT5, MOCS1, TBCC, ZNF704, CCNH,
BBLN, FNTA, SF3A1, ARMC10, PPIAL4E, MARCKS, HAPLN4, FERD3L, BLTP3A, MTF1, ANAPC5, CSRNP1, RBM19, PTMA, HIF3A, SEC22A, PRKCH, CACNA2D4, ILDR1, CYP46A1, CHERP, NUDT9, CCT6A, GRIK1, PODXL2,
LIN52, PYGO1, RESP18, TAF1, BOLA2B, C6orf89, PRDM14, LRIG2, CTC1, TEKT3, TTPA, KDM4D, PSMA3, C1QTNF9B, CDCA5, KPNB1, PTPRH, SPAG4, TMOD4, DYNC1I2, DPPA4, PLA2G10, CDC42, PDCD7, ARNT,
WEE1, CIAO3, AMDHD2, LBP, CDK12, COPS5, FAM156B, MCM10, CCT3, LCE1B, TMED10, IL17A, CORO2A, MCM7, NIFK, ARPC5L, SLC60A1, TREM2, EBLN1, EML2, TPH2, TMC5, CRIP3, LHFPL3, SEMA4A,
RPL12, TFG, RAB7A, OR5L2, OR4N4, PPWD1, ATP6V1E1, CLTC, ALKBH4, CALCA, POTEC, COL6A3, GCKR, CLPX, SLC27A1, UBE2U, RPS27, KPNA1, RAB1A, TNFRSF10A, ADORA2A, SRM, EIF5A, COX14, ASPH,
RMDN3, IL23R, CPSF2, NKAIN4, KLF9, MPP4, TBC1D10B, WNT5A, MORC1, RBM25, BFSP2, FCHSD1, MISP3, TUBGCP4, CCL19, ABL1, USO1, PCNP, ZSWIM5, VNN1, USP7, MED16, EP400, RHNO1, C20orf144,
UBIAD1, BACH2, MBTPS1, METTL17, GEMIN8, SLC35B1, PRODH2, TMEM45A, LCE1A, SLC1A5, ZNF593, USH1G, ALOXE3, CLDN22, INTS15, LANCL1, RPS27A, CXorf38, DPP9, PTPN23, PRDM13, LY6G5C, SUPT5H, MXD4, PRRC2C,
CHCHD6, SENP3, MAGEA9B, LRRC36, TNXB, BRD4, PPIL4, OR5AU1, NEURL4, ESS2, SPTSSA, NOP56, ELL2, DDX56, KPRP, RPL4, ACTMAP, YRDC, VANGL2, HOXD10, MMP23B, ZBTB20, NPIPA1, CCNY, SETDB1,
KRR1, LOX, SNHG28, ZNF142, TNRC6A, KCNT1, POLR1C, CPNE1, CNTRL, GTF3C3, AGAP9, SSPOP, SULT6B1, ACAD9, LAPTM5, NOL8, SMPDL3B, PMF1, ITGAX, CLIC1, LIX1L, TMX2, PGAM1, BTG3, RORC,
GALNT12, SCARF1, RSL1D1, RPL21, PPP1R10, ZPLD1, ZNF516-DT, TMEM33, EIF1, NUP205, C6orf132, CLP1, CT47A4, RGPD5, P4HA3, SLC32A1, CERCAM, PSMA1, CFAP44, OR10K2, LINC02694, IBSP, CPSF3, CDAN1, ATP6V1F,
HAPLN2, SUPT4H1, BICRAL, FGF3, RNF40, CTSK, DHFR2, CHURC1-FNTB, GDE1, DDX27, CHRND, ZNF282, AGO4, NUP155, ECM1, NUDT17, CDK2, MITD1, EMC4, PDAP1, SAYSD1, ARL8A, ITPA, TMEM121, WWP1,
GPX5, DNAJB8, GOLGA8M, ARL13B, CDK6, COG4, ZNF318, WDR46, PRX, NPIPA5, FRAT1, OR4K5, FSIP1, SNHG32, PTCRA, EPHA3, ZNF626, CAMK1, OR5H14, BAALC, DDAH2, FRMD6, CCNK, SELENON, BRF1,
NME6, LMNA, SPDYE5, OR5H2, NEMP2, B3GALT4, MICA, NOC4L, PITPNM2, ZNF780B, SUOX, KRTAP21-2, PROCR, TRIM4, TAF3, INTS1, IKZF2, SRPK1, TMEM240, NUTM2F, HSPA5, PAXIP1, PIN1, COLQ, ZNF202,
SKAP2, CLEC4E, GTF2H1, RPL3, PLA2G4A, CALHM6, SNRNP40, SLC46A2, OPHN1, EXOC3L4, RABEP2, SPMIP10, CNOT1, ITIH1, MAGEA11, ENTREP2, ZNF652, SRGAP2C, GATD1, AK7, NOP16, MTX2, FBXO48, HAUS3, TAF8,
TOP2A, TCEAL9, NUDT21, NPIPB5, COPS8, DDX41, SELENOT, PHF20, MIS12, MBD5, TREML1, CLDN12, ETNK2, NAALADL1, POLR3F, C12orf76, TEX10, RCC1L, CENPW, CDK9, NEDD8-MDP1, MYNN, TMEM245, PRP4K, LRRC4,
NSUN4, EMILIN1, NAP1L5, SKA3, EXOC7, F13B, NPIPB3, THOC3, COMT, TRIM25, TUBA1C, TFAP2C, TBC1D12, DROSHA, CYSRT1, ARAF, ILF2, GSN, ADGRB2, ITGA10, EXTL1, SOAT2, FSAF1, STX4, GCLM,
C10orf88, AXDND1, LTF, SACK1E, ZNF148, SSX2B, APOLD1, CACTIN, VPS52, RPS3, PKLR, AGO1, FAM120A, MUC6, ANKRD66, TMEM97, OSR2, ARHGAP19, ANKRD42, KCNJ10, MT1A, PHF5A, P3H1, CLMB, PPIE,
NFYB, TMA7, GRIK2, RASSF6, KDM4C, TFAP2B, SMG1, TEX261, PKMYT1, WDR75, ARHGAP22, ATP5MF, FRG2B, RPF2, DUX4, LOC100289561, COL8A1, DMWD, NRM, ARIH2, TAAR6, SPAG9, ZGLP1, SLC52A1, PNPLA1,
PNPO, SRCAP, STEAP1, RPS10, CRNKL1, DPYSL2, RPL14, NDUFB9, ZNF12, CEND1, GTF3C1, CNTF, NAA35, LRRCC1, COL27A1, TLX2, TMEM141, WDR48, NKX6-3, CASR, H2BC13, RNF187, TEX56P, NPAT, ATP5PD,
PRPF40A, RAD51D, BMP8B, OR5M9, COPB1, SPATA9, MED1, RNF7, H2BC15, MRPS12, H3-3A, RFX5, DNAJC6, GNL3, PCBD1, CTR9, PPP1R9B, SLAIN1, PSMD6, COL17A1, TATDN3, USP17L10, MS4A6E, PRB1, ULBP3,
LAMA1, SARM1, MIMS2, GHRL, RUNX1T1, RAE1, KLHL9, FOXG1, MAGEC3, GCNT7, NDUFA5, SUDS3, EMSY, FAM229B, SUSD3, SDR39U1, STAU2, YY1AP1, PGBD4, SLC35B3, LY6H, ROR1, ACE2, NEK7, CSRNP2,
KRTAP27-1, POLR3C, NEUROD1, CCDC175, ASB17, SPIDR, ELK4, PREX2, GIMAP7, IP6K2, ITM2A, PARP11, ZC3H3, KCNA1, TUBAL3, SIPA1, SFTPA2, ZNF425, UTP20, AQP12A, PPM1H, FAM47C, CREBL2, ARL2, COQ10A,
PBOV1, GNAZ, PTPRE, AMMECR1L, AIRE, EDA, ZNF709, TMEM144, EPCAM, SAMD13, MORF4L1, EEIG2, P3H2, AGR2, SPATA31A5, AMPH, CPM, RBM5, RIGI, PPT2, KRTAP1-1, C19orf47, COX7C, HEXA, TAF1A,
GAPDHS, APOBEC3F, SYNE2, CACNG4, ZNF410, TRIP13, ADAM20, ZNF280B, ZNF664, ZNF429, GSDME, SPAG11A, CDH19, FBXL3, AKR1C1, LCP1, TIMM29, HMGB3, CERS3, GRK4, TYMS, IL18RAP, PICALM, EFNA1, METTL23,
CUEDC1, ATOX1, SERPINA6, S1PR2, DLX2, GDF2, OR4C45, WDR27, TNFSF12, ZNF471, VIP, HTR7, PDZD4, RHOT2, ANKRD62, GON4L, TRIM42, TMEM231, DNAJC21, ZFAND4, OXLD1, FBXO47, MPP1, JRK, MTHFSD,
LRWD1, TNNI1, KDR, DCAF4L2, XPC, PITRM1, CPO, INPP5A, DDX6, DIPK1B, YPEL2, PCP2, CCDC169-SOHLH2, PSMB10, PXDN, DGKB, TCN1, LAMC3, MRPS6, GABRG2, F2RL1, WASHC4, CUZD1, TYW5, APOBEC3D,
LTBP1, ZC3H11D, MAPK15, ATP5F1E, IFNA7, IPO7, SLC39A2, ZNF546, SH2D4A, MRPL40, AJUBA, AAR2, CRTC1, SFXN2, OR2M2, SPOP, BDH1, NME5, GM2A, TAS2R50, LZIC, ELMOD1, OR4E2, BTBD7, C1QL1,
GALNT10, SPTLC2, MMP3, LILRA4, MSANTD1, SLX4IP, CDK5RAP1, TXNL1, OR2D2, OGT, ECSIT, TMTC1, THAP2, USP34, FRMD4A, FAM86B2, ADH1C, PARD6G, TBC1D3E, VPS54, B3GNT5, KIF3A, ALK, PODNL1, H1-6,
POLB, SEMA4G, ZBTB45, DPYD, TMEM185B, PPP4R3A, CLEC6A, LRTM1, FBXO34, OSBPL9, UBE2W, CCDC127, GHRHR, ZAR1, NUDT2, WDR11, UCN, PATE1, PRY, EPDR1, HHIPL1, ALKAL1, CSPG4, HGC6.3, MYEF2,
SREK1, MSANTD3-TMEFF1, B4GALT6, UCN3, SLC25A28, WDR86, PDE1A, PRSS55, ZIM3, MINK1, RAB18, RIBC2, LHCGR, PRR32, MEI1, TSPAN6, TMC1, GAS2L1, TFCP2L1, ZNF614, MBD3, TMEM225, TRIML2, NIPSNAP1, LHFPL7,
USP17L7, CLEC18A, TBCCD1, GABRA3, PYROXD2, VWDE, SLC24A1, LDHAL6B, OR2T12, S100PBP, DCLK2, HACD4, PSKH2, DMTN, KRT84, SLC27A5, L1CAM, CXCR4, CHST1, ANK2, LRP5L, L3MBTL2, CHM, TOGARAM1, DNAJC12,
EFHC1, C15orf32, PABPC4L, LARP7, SPRED2, EQTN, ERCC6L, SLCO1B3, LINC02801, LTA4H, KIR2DL3, SIX6, ERICH6B, CCDC7, SMYD1, P2RX7, LGI1, ZDHHC17, NCS1, MRC1, UQCC6, RHD, ATP6V0D2, COA7, NOXO1,
OR2F2, PPP2R5E, ZNF219, TMEM101, MOSPD2, SAV1, SAMD12, OR4N2, SIRAL2, VCX3B, CHAMP1, GALC, IQCF5, CFLAR, ANP32D, PRKAR2B, PCCA, TDRD3, ATXN7L3B, RNASE10, CEP72, FIGNL1, CEP44, RNASET2, GABRR2,
NLGN2, UNC79, ESD, ITGA5, PACC1, TDRD12, CFHR3, SOSTDC1, SPATA31C1, SPRR2F, PLEKHG4B, E2F3, LRCH3, OR6C1, RASSF3, PHF21B, MON2, CNPY1, TSPAN32, ZNF440, TAF4B, CA5B, IL15RA, BLTP3B, RAB15,
SLC35F5, KYAT3, USP17L13, MRM2, AMER2, REV3L, UBE2M, ZNF354C, UBE3D, WEE2, PROSER3, PRAMEF2, NLRC5, C5, FMN1, ZNF627, BRS3, CHL1, SLC25A20, FERMT3, BPIFB1, SLC4A10, TLX1, STXBP3, SCGB1D2,
EHD4, WFDC3, LBX1, FMR1, PLA2G2F, ARID1B, HVCN1, NDUFB11, CD300LF, WNT11, BTG4, PPP6R2, EMP1, CYP4V2, SCN2B, SLC41A1, CAGE1, TCF19, STC1, RAB11B, SESN1, OR13J1, PHOX2B, CYP26C1, HLCS,
B4GALT1, CALM1, OR7A5, YWHAQ, MSANTD4, VMA22, PKP4, RANBP17, FXYD6, GPR179, TGFBR1, ZNF442, CD33, MS4A6A, ZNF718, MPZL3, TNFSF18, TCF12, UACA, OR4F6, ACTN2, RNF121, GBP1, MS4A4A, CDHR1,
FNIP2, HDLBP, CPSF7, CORIN, FNDC1, RHBDL1, ZNF836, PRB3, GALNTL5, ATP5MK, SP8, PRRG1, TMEM86B, AS3MT, GRHPR, RFX6, CDC42EP3, HOMEZ, CLDN14, MPRIP, MAP3K13, SMCR8, KRTAP25-1, ASCC1, PRMT9,
TGM3, DHRS4L1, TBC1D24, CELSR3, GAL3ST2, PTPRA, FGB, ZNF10, PNMA8A, SIK2, PNPLA3, FUT1, TSPAN19, ACD, MAS1, SIAE, ZNF711, KCNQ1, TOP1MT, CLDN23, GINM1, LTBP3, KCTD17, TSPAN17, TBL1Y,
DPYSL4, GLUD2, PPCS, ZNF396, CMTM6, RGPD2, TEX12, RBM46, DUSP1, PKD1L1, NOX4, H2BC4, ZNF880, INPP5E, MYO5C, SBNO2, LYPD8, RTP1, DCLK1, HCN4, FLVCR1, COMMD8, S100G, PAGE2B, IFNA5,
SLCO1B1, MAPK1, F12, PLCXD1, NRXN3, TRA2A, MTSS2, CNKSR3, MKKS, DEFB4B, MAPK7, SYCP2, DEFB134, ING5, KCNE2, MYCL, SCAMP4, OR10A5, RBBP9, KCNJ1, NDUFS1, DENND5A, CSKMT, VSIG2, ADAR,
BCL2A1, CHCHD7, SPMIP2, FAT2, GAB3, XKR3, BEX4, GCGR, HPS1, WASF1, ATP5MG, ZNF728, LMNTD1, NPIPA7, RTKN, COMMD6, ZSWIM8, KLHL40, GOLGA7B, OR2T1, OR52M1, ZNF773, APPL2, RAD9B, ZNF595,
KDELR2, TAGAP, NFRKB, NFE2L3, C20orf141, MAPK9, ZFYVE28, BRWD3, TENT5A, SMIM23, PAEP, TRIB3, VPS16, EMILIN2, FUNDC1, MTMR7, KBTBD7, RBKS, ADAMTS12, OR4F15, BMP3, PPM1E, CEACAM6, TMSB15B, MTMR2,
SGSM2, SGTA, YIPF2, SERPING1, PNLDC1, CBX8, RAD1, RNF32, SMYD3, RAB9A, MC3R, SLC25A2, CLDN1, RIMOC1, CCDC28A, MAPK11, RB1, IGSF22, SMCO1, IL1RAPL1, OR9I1, TM2D3, LURAP1L, PTPRK, CARD9,
TMED9, CFAP97D1, OR8B3, OR6X1, VEGFC, MFSD12, CCDC198, STRBP, MAMSTR, GREM1, ZNF732, RAB11A, CAMK2N2, EDN3, CIB2, CHST5, PRNP, NLGN4Y, RALBP1, SGMS2, SS18, HADHB, JMY, PDLIM4, IL3RA,
NECAP1, SSX1, HOXA6, RASL11A, SERPINA5, TMEM129, CD3G, ASMTL, NCAM1, ULK2, OR2T5, KLK12, ZNF280A, OR2L8, MAP3K21, BIRC6, MTMR14, VEZT, ACP1, CGREF1, SAXO2, RNF103, CT45A2, GFY, HYCC2,
GRIP2, MGAT1, OR6B2, ZNF268, BRD9, SOX3, FOXJ3, ABI3, GRAMD1B, ZNF253, OR5H6, PSME4, DIO3, HDX, CYP26B1, RTL1, PPIF, CAMTA1, TBC1D15, PHKA1, SUN3, WFDC1, GFRA1, PTGR3, PAK2,
KCNH8, ZNF280C, ACOX3, C12orf60, SPATA3, EPPK1, GAREM1, TMPRSS5, PTGIR, KLHL12, RRP8, ZNF45, DDX60L, MTHFR, GTSF1, DGKI, SOX13, UGT1A10, PLIN2, C4orf33, TAS2R46, GASK1B, DACT2, TAS2R14, WDR7,
UBXN8, VWA8, KLHL36, ABCC12, ZNF570, OSGEP, DENND1B, BEAN1, DKK2, ICOSLG, CYP2W1, STK16, HNRNPA0, ZNF469, MIER2, ELFN1, MBOAT7, CD74, SCAMP1, PIP4K2B, CACNA1H, MCU, FOXO3, SHARPIN, FOLR3,
GALNT7, CLEC4D, TRPM4, KLK6, SH3GL3, CHML, TMC3, PAIP2B, ZNF577, HOXA11, CEACAM18, OR2AG2, S100P, MPDZ, HADH, CDKL3, GRXCR2, CCNG2, SLC10A6, NRK, MSMB, TGOLN2, CBY3, KATNAL2, IL6,
ADH4, SNAPIN, PIK3R6, RNPEPL1, PFDN1, KRT27, SIGLEC12, MSMP, MAML2, NEIL1, WDR49, USP13, ATF5, KRT33B, TLCD5, UAP1L1, ZNF19, SMIM24, AKAP17A, ZNF812P, VASP, DNMT3A, TIMM9, PLPPR3, CSGALNACT1,
SLC35G5, SEC24C, PDE6C, RPS4Y1, TPM1, RFPL3, TAS2R43, GPR119, PTCD1, DRC4, ME1, GTF2H2, ARHGAP6, PPP1R27, PLD6, MAB21L1, CALB2, MYF5, ZNF175, ZNF304, TPTE, FBXO11, MGARP, TCAIM, MAEA,
TNFRSF10C, ADGRL3, RCAN1, ADH7, AMMECR1, HEXD, LINC02876, USF1, SPECC1, SYTL5, RBMXL2, SLC10A5, TMEM50A, SKOR1, C4orf17, STON1, OR3A3, SLC12A7, CCL3, ZNF124, CANT1, FUZ, CCDC170, SEC62, LOC403312,
SLC22A6, SFRP5, RLN1, FRMPD4, PDCD1, EEF1E1, PKNOX2, ZNF611, ARHGDIB, NEFM, CYB5A, IGF2BP2, IAPP, TAFAZZIN, UPK3A, DNAJC5, SIRT2, KHSRP, SPARC, CDC25C, PVALB, EIF2AK3, RAX, MAP3K7, QTGAL,
DEFB123, OR52N5, SCAF8, PCDHB8, TLN1, TTC28, GCNA, SAMD4B, MORC3, LYSMD3, KRTAP10-11, GLB1, ITPRID1, MARCHF1, ZNF583, ACCSL, CCT8L2, PSTPIP1, CHMP1B, ASXL3, PLCD4, PTTG1IP, GSTT2B, SANBR, KCNAB2,
MSRB1, MLC1, IRS2, PJA2, CRTAM, ZNRF3, EPCIP, LGALS2, PRDM7, CYP2C18, PNKD, PICK1, RTL6, CYP19A1, FAM153A, ZNF699, SHB, CD4, PMS2, PLEK2, ACTRT1, HMGA2-AS1, KRT4, C10orf62, OR8D4,
KIF14, ADRA1B, WDR62, GTPBP6, TMEM167A, PRSS45P, ATP8B1, RASGRP3, PGAP3, TRMT61A, FAM234B, LRRC23, ZW10, CCNB2, PINX1, MAL2, LAIR1, CAB39L, HERPUD2, SPEN, ADAT1, UNK, SNX25, TBC1D25, WDR26,
NEUROG1, SMIM20, MTHFD1, NLRP13, HIRIP3, ERLN, IFI44L, HOXA1, ZNF200, CNIH3, DOK5, ACAD11, AP1B1, OR2T34, PAPLN, WFDC10A, POU3F4, RBMY1E, BCL7A, TMEM163, CORO6, SEZ6, MTMR12, PCDHGB4, TMEM52B,
DHX40, CYP2E1, CDY2B, LACC1, CBLN4, LRCH1, GLCCI1, SDK1, ZFP36L1, C11orf24, SAMD11, CLEC4G, PDLIM3, NRROS, NHLH2, HERC1, MEST, ENTPD8, CFAP410, CALML3, OR2A2, DOCK1, SIX4, ASB3, PPA2,
SLC22A4, PP2D1, C1orf50, ZNF766, ALPL, HYCC1, HPS4, EPHX1, PCDHA7, ATP2A3, TGIF1, VBP1, ZNF713, APRG1, OR4C11, GPR31, TRIM41, ZNF77, DNASE1L1, CYBC1, SLC24A5, URAD, GRIA2, PCDHB12, NCOA7,
DAAM1, RGSL1, KRT33A, TMEM244, LMAN2, TRMT61B, MEX3D, GSTZ1, LGMN, KLHL13, POFUT4, CPXCR1, ZNF468, MIA2, IRF2BP2, MYBPH, SORBS2, FLRT3, MAPK12, PCDHA9, AGPS, OR2T6, IL17D, ZNF446, POLR2M,
KCNG4, CFAP47, ZCCHC2, PPEF1, PRAMEF27, CRKL, RNF19B, TOP6BL, CEACAM5, PEX16, ZNF44, DIABLO, CATIP, MCF2, CEMIP2, FMO3, RPS6KC1, CAAP1, DOK6, GCSAML, SATB1, ZNF528, TEX9, CST3, KIAA1755,
SGTB, SLC18B1, DCAF11, TNFRSF4, FAT1, NAALADL2, RHBDF1, CITED2, H2BC7, METTL25, OR8I2, CXorf51A, DPF2, OR5M10, ANKRD11-AS2, ZNF486, CNP, IFNW1, ABHD18, MTCL1, SOST, SLC35F2, KRTAP3-2, TSPAN8, RIMKLB,
BCL6, MTMR9, CD52, TADA2A, GDF9, MSRB2, BPY2, KCNA7, OR8D1, PCDHB7, GYG2, NPRL3, ENOX2, NCOR2, VPS4B, CTSB, GFM2, C2orf42, SCML1, STAP2, TMEM128, CHEK2, CACNA1C, VWA1, CFAP73,
ZFYVE27, TMEM232, CALHM4, PIGS, EOLA2, LINC03103, SLFN11, CHRDL1, IZUMO1R, PRPF39, VPS37A, TOR4A, SECISBP2, TMEM184A, HDDC2, ZNF721, IER3IP1, ICOS, GRM5, UTY, SLC9A3, TCF7L1, CSNK2A1, POU2F3, ASMT,
PPM1B, ZNF670, CARD17P, NDUFAF5

Screen: Increased/decreased drug resistance in NCI-H1373, Atamparib (RBN-2397) 20.0 nM
Hit genes with a significant negative score show increased resistance to RBN-2397 upon KO|Hit genes with a significant positive score show increased sensitivity to RBN-2397 upon KO
Cells: NCI-H1373 (Lung Cancer Cell Line)
Setup: Drug Exposure, 7 Days, Atamparib (RBN-2397) 20.0 nM
Phenotype: response to chemicals
